Organism: Homo sapiens
Source: Enrichr library L1000 Kinase and GPCR Perturbations
Set type: genes differentially expressed after knockdown, knockout, mutation or overexpression of the named gene
Resource: https://clue.io/

Up-regulated or higher (300):
LRRFIP1, HROB, PKD1L1-AS1, PRKAB1, FIG4, KDM5B, PIBF1, GLI3, LENEP, PROP1, NCKIPSD, EPB41L4A, FUBP1, SLC13A4, FNBP4, TOP3B, TP63, CEACAM3, RPS16, PDYN, POMT2, XRCC4, GATA2, TDRD1, RPL37A,
RYK, ANKRD26, KLHL29, TCP10L3, LFNG, CCT8L2, MXD1, GFRA3, ATXN8OS, RBM12B-AS1, RHOF, YAF2, USP22, KRTAP1-1, PRPF4, PRMT2, ZNF10, RNF31, CZIB, ARL4D, SDHB, SLC35A1, SCN8A, INPP5D, NPHP1,
PFKL, GALR3, PRKCD, GPR6, MTHFSD, HSPA9, H1-1, SLC25A12, NOC4L, RARB, TAS2R3, LCT, LHX3, STX17, ROBO4, PFKFB4, NSD3, PARVB, SCMH1, TMEM143, KLK14, SLTM, LRP8, GABRQ, LINC01587,
VPS53, KLHL1, P2RX3, LOC730227, GATB, IDUA, LIPA, ST3GAL5, AVPR1B, MC2R, RNF122, IL18BP, CCNJL, MTSS2, CRYGA, KCNQ1, CARM1, TIMP2, MAP2K5, MSX2, MIR622, IFT56, AMPH, GABRR2, TNPO3,
EIF3H, RBM4B, IGFBP5, NOD1, PTMS, C12orf43, PACRG, PCDHA10, RRS1, ADARB2, CD4, HCN4, SOCS7, TAF12, WRNIP1, MASP1, SYNE1, UNKL, PPIP5K1, OGA, WDR73, REPS1, B4GALT6, CIT, LILRA5,
MGAT3, IRF2, NGLY1, GFOD3P, EAPP, YEATS4, POLR2E, FBXW10B, PLEKHH3, HTR1B, CHMP5, PCBP2, SLC2A10, FER1L4, TDRD7, SARDH, ZNF248, OR7E47P, SCFD1, SLC5A5, GMIP, COQ6, SLC24A1, GIP, DCAF13,
CA7, PAX7, LYZL6, ZNF428, TCF25, PFKFB2, MBL1P, MED31, TUB, LOC220077, NKAPD1, SLC8B1, DGKG, SLC9A3, H3C8, DMAC2, NGB, ASPSCR1, GNAQ, PTPN13, PRDM11, HSPA14, FDX1, EPM2A, SMC6,
LSM1, DNAI2, AKAP7, HFE, EXOG, NUCKS1, MOS, KSR1, ABHD6, SPTBN5, ZNF221, BRMS1, SLC6A6, GOLGA2P5, MAPK4, FRMD8, HRH3, SSX3, MIR600HG, AHCYL2, VWA7, PPP1CA, PLAAT4, SYNGR1, SPI1,
FAM90A1, ALKBH4, OXLD1, CDK3, H2AC18, UBE2N, NPR3, PLXNA1, POU2F2, HNRNPK, DDX43, OAZ3, STX8, BCL3, PRIM2, TRIP13, FSCN1, CACNA1G, AK2, GLRA2, ZC3H7B, PSMD5, MOXD1, HTR5A, PRDM12,
RAP1GAP, ADAM30, FAM120A, PIP4K2B, DMBT1, BTNL2, CYP2A7P1, AGRN, INSL5, RHO, TGM5, SHH, LAGE3, RAX, ARFGAP3, NCR2, LINC00574, DGCR6L, BBS7, KATNIP, C1orf35, CRB1, CIRSR, LOC100505870, HSD17B4,
SLC25A23, TRIM33, ZSCAN5A, TTLL5, SRP19, BRD3OS, EIF4B, NUP205, HES1, ACOT11, STK10, NHLH1, IL5RA, TUBGCP4, EIF2B5, MTRF1, MRPS15, DAXX, GMPPB, AMHR2, BARX1, SEMA7A, PLD3, RREB1, FUCA1,
HOXA7, USP29, CASS4, SSX7, PRPSAP1, CTNNBL1, DISC1, SEC14L3, KIR3DX1, KIFC3, ADI1, LOC100130741, PLA2G10, ARHGAP19, SLC14A2, MCM4, DRD2, TAF9B, CCDC57, TADA2A, CST8, TMED3, PPARG, CSPP1, INO80D

Down-regulated or lower (300):
CCDC88C, STX7, ITSN2, DCAF8, NUDT9, CENPA, ADAM5, PCDHGC3, HMG20B, MIA2, SLC19A4P, HIRIP3, PHTF2, SFXN3, B4GALT1, TTPA, CSPG4, ONECUT1, SRCAP, SAP30L, POF1B, ZNF623, SLC6A1, DMTF1, CROCCP3,
ITGB1, DNTTIP2, TIPARP, GLYR1, SYF2, TPST1, SOCS3, TSPAN4, ARHGAP17, EMC3, KANK1, TP53I11, EXOC2, DNASE1, RPLP1, YY2, MRM1, ACSM1, PRSS50, NUDT11, RBM7, UBXN8, TEK, PIN1, HLA-DPA1,
NRF1, KLHL22, BIRC3, ZNF304, SNTB2, MAU2, OR3A2, POLR2I, ATP5MC1, APBB1, TEDAR, LRRC20, GLCE, ERAP1, ZNF668, COX10, GTF3C3, BFSP2, NFX1, RAD51, HNRNPH3, MYBPC3, PAX2, TONSL, KIAA0040,
RPS12, MGST3, LY6G5C, RECQL5, ATP5MC3, ERC1, TGM2, PHKA1, RTL10, EXTL3, MAPK8IP2, TRAPPC4, C1orf105, CDC42EP2, MT1G, ILK, SNX3, CLASP2, DEDD, ACE, RASA1, ESYT1, CDC27, GNAT2, PCDHB1,
KRT37, NUSAP1, SMURF1, TBC1D13, RBM5, ZC3H12A, RCHY1, CISD1, VAMP1, CACNG4, NUDT3, PIK3R4, RPLP0, GNAT1, SPECC1L, ODZ3, CEMIP2, SLC35E2B, ZNF671, GPAA1, ZEB1, LAMP2, TRIM45, RPL32, IFNA10,
DUSP3, HSF4, ATG2B, TFIP11, ELP5, CREB1, AVPR1A, RBMY2FP, RPL7A, FZD1, CLSTN1, PLOD3, SOX2, TBC1D29P, CKS2, NUP98, COL4A1, PARP1, SSR3, FAT1, DEPDC1, PKP2, PSMD12, CENPT, TREX2,
SAFB2, CIDEC, DYNC1LI2, SLC11A2, BCL7A, FKRP, MYCN, IGHG1, PRX, NISCH, SLC9D1, CHD7, GUCY2F, HNF4G, HLA-DRA, FGF23, DDRGK1, ASNS, PRAMEF11, TMED5, IAPP, PRPF6, CHAC1, SGCB, PAX4,
ADAM2, IL23A, PTPRE, EPYC, GAB2, DUS2, CEPT1, SFRP1, TAOK2, PSEN1, RANBP10, PPP1R37, POLR2J2, FBXO21, AFDN-DT, GTF2B, RTF2, SCN10A, LBR, GRN, CDKL5, RAB1A, CCSER2, ARAP2, SLC6A4,
HRH1, RPL23A, TRIM27, CDCA8, WWP1, CNGB3, ATG12, RETREG2, PRKG1, H2AZ1, VPS8, ZDHHC18, PRKACA, SH3TC2, IL1RAPL2, SLC12A9, RPA2, SNX6, TRIM10, TTC39A, CHST3, NPAT, NR2E3, SPAG7, OXA1L,
RPS27, DENND4C, LGALS14, ZNF695, RHPN1-AS1, ELOVL2, C6orf47, RRP1B, KIF2C, GOSR2, DUSP14, GLE1, SPOCK3, KIF1C, RNH1, TMSB10, ZNF385D, GDAP1L1, LOC100287483, PLPPR2, BRD7P3, MYL9, IL1RAPL1, CSK, RPA1,
LARP4, TINF2, ZSCAN18, PSMD7, CLCN3, TIMP1, TMEM80, SORBS2, IFNAR2, SMC1A, ZNF362, SQSTM1, ZNF276, OSTM1, CDC42, PTTG1, RTEL1, ZNF197, SZT2, TMEM50A, LY6G6C, RHBDD3, NUDCD3, COG2, TAPBP,
HSF2BP, CCDC198, KIR3DL1, ESM1, RPL3, ENY2, OSM, CYBB, PRKAA2, CTCF, SMAD4, ITGA5, C3orf36, UNC45A, KRT34, YEATS2, TTBK2, EPHX3, UBAP1, TIMM9, DERL1, MEG3, COX8A, TARDBP, NCBP1

Gene set: GPRC6A knockdown 96h PC3
